Organism: Homo sapiens
Source: Enrichr library LINCS L1000 Chem Pert
Set type: genes differentially expressed after treatment with a drug or compound
Resource: https://clue.io/

Up-regulated or higher (69):
MSRB2, NPC2, ACAA1, HERC5, HP, CX3CR1, GSTA4, SNAP25, MX1, F13A1, SLC4A4, DUSP1, ETV1, EIF1AY, SLPI, KYNU, NIPSNAP1, ELP1, ITM2A, ABAT, WFDC2, UGT2B28, CFI, ACSL1, EPHB2,
CDKN1C, SLC27A2, PIK3R1, PNMA8A, PTN, IFIT3, TLR4, APOBEC3B, MTSS1, MAP2K6, E2F2, FOLR1, ADD3, WDTC1, AKR1C3, GRIA2, SMARCA2, CEBPA, NRGN, RGS2, TMT1A, R3HDM2, TENT5A, TPD52L1, IFIT1,
PRKCA, SERPINA1, FAS, TNFSF10, ATP8A1, PDLIM1, GLUL, UCHL1, IMPA2, EML3, KDM5D, NBPF10, PRUNE1, COLEC12, SORBS3, DDX3Y, AKR1C2, APOBEC3G, FAM171A1

Down-regulated or lower (45):
- ABLIM1 (actin binding LIM protein 1)
- ALAS1 (5'-aminolevulinate synthase 1)
- AMIGO2 (adhesion molecule with Ig like domain 2)
- CCL20 (C-C motif chemokine ligand 20)
- CCN1 (cellular communication network factor 1)
- CD44 (CD44 molecule (IN blood group))
- CD52 (CD52 molecule)
- CD9 (CD9 molecule)
- CHAC1 (ChaC glutathione specific gamma-glutamylcyclotransferase 1)
- CXCL9 (C-X-C motif chemokine ligand 9)
- DUSP6 (dual specificity phosphatase 6)
- EMP1 (epithelial membrane protein 1)
- ERG (ETS transcription factor ERG)
- GALNT6 (polypeptide N-acetylgalactosaminyltransferase 6)
- GOLT1B (golgi transport 1B)
- GPI (glucose-6-phosphate isomerase)
- GREM1 (gremlin 1, DAN family BMP antagonist)
- HES1 (hes family bHLH transcription factor 1)
- ICAM1 (intercellular adhesion molecule 1)
- IER3 (immediate early response 3)
- IGHM (immunoglobulin heavy constant mu)
- ITGAE (integrin subunit alpha E)
- MAFF (MAF bZIP transcription factor F)
- MCAM (melanoma cell adhesion molecule)
- MRPL13 (mitochondrial ribosomal protein L13)
- MYC (MYC proto-oncogene, bHLH transcription factor)
- MYO1B (myosin IB)
- ODC1 (ornithine decarboxylase 1)
- PHLDA1 (pleckstrin homology like domain family A member 1)
- PKP2 (plakophilin 2)
- PODXL (podocalyxin like)
- PXDN (peroxidasin)
- RAPGEF5 (Rap guanine nucleotide exchange factor 5)
- RGCC (regulator of cell cycle)
- RGS5 (regulator of G protein signaling 5)
- SERPINE1 (serpin family E member 1)
- SLC2A3 (solute carrier family 2 member 3)
- SLC5A6 (solute carrier family 5 member 6)
- TFRC (transferrin receptor)
- TGFBR2 (transforming growth factor beta receptor 2)
- THBS1 (thrombospondin 1)
- TUBB2A (tubulin beta 2A class IIa)
- UPP1 (uridine phosphorylase 1)
- VDAC1 (voltage dependent anion channel 1)
- XIST (X inactive specific transcript)

Set: LJP007 HEPG2 24H-PD-0325901-3.33
